# Neurodegenerative diseases models human, PMC5569151 (Table1)

Organism: Homo sapiens
Source: Enrichr library Table Mining of CRISPR Studies
Set type: hits from tables of published CRISPR screens

Genes (9):
- APP (amyloid beta precursor protein)
- ATM (ATM serine/threonine kinase)
- HTT (huntingtin)
- LRRK2 (leucine rich repeat kinase 2)
- MAPT (microtubule associated protein tau)
- PINK1 (PTEN induced kinase 1)
- PRNP (prion protein (Kanno blood group))
- SMN
- SNCA (synuclein alpha)

Study: PMC5569151
